Organism: Homo sapiens
Source: Harmonizome dataset CM4AI KOLF21J CRISPRi Gene Perturbation Atlas
Set type: gene perturbation
Association: gene-gene perturbation associations by differential expression of gene A following perturbation of gene B
Measurement: gene expression by RNA-seq

Increased expression (243):
SEMG1, ODAD1, SQOR, SELE, TBC1D3L, MSX2, OLFML1, TPTE2, SOX18, MYOT, CD8B, CBX4, RNF183, MPPED1, RAI2, NRSN1, CD34, APOB, GALNTL5, GBA3, ABCC9, SMIM45, SEZ6L, LRRD1, C10orf105,
FAM151A, PCDHA8, IZUMO3, OR10A3, PEAR1, DDN, HGD, TNNI1, CELA3B, CARD18, TRIM10, SCGN, KRTAP5-2, ADH1B, ACVRL1, NPIPA8, WNT8B, MMP20, IL2RB, ATOH1, SPAG8, CYP4A22, CCDC87, HOXB1, GPHB5,
LCN12, GABRA6, FABP4, TAS2R1, TRIM74, TCAF2, TNFAIP3, ADGB, UBE2U, C9orf152, MS4A15, SLC25A45, LY6S, ST6GALNAC1, CAPN9, CXCL13, RHCG, FMO2, MYZAP, C1QTNF9B, PIRT, HAO2, TRARG1, H2AC1, PRR20G,
FAM240C, ANKRD42-DT, C1orf232, CIMAP1B, AKAIN1, MINDY4B, MEIOSIN, ASB9, C10orf53, OR52E5, ULBP3, AGT, ITK, PTPRC, HHEX, NRN1, COL20A1, CD5, DMBX1, BHLHA9, DYM, ARMCX5-GPRASP2, MOV10L1, FOXD4L1, LGSN,
FGFBP1, UTS2, CFAP45, PRRT4, ALB, SLC6A13, MAGEB17, SERPINB3, B4GALNT1, TSPAN32, SHOX, PIH1D2, SCN3A, ROM1, RNF224, SLC38A8, KCNJ15, KLF4, GALNT15, PIK3R6, LHX2, RGS4, SPHKAP, PYHIN1, SPATA4,
PLET1, SLC32A1, PRM1, MRPS12, CXCR6, CLRN1, ODF4, BCO1, KCNN4, VWA7, NPHS2, TEKT5, CFAP47, VAX1, IL31RA, CYP2D6, HMGB4, GAS2L2, TAS2R46, ANGPTL5, GPRC5A, CLEC18B, NPY2R, SYTL4, LY6G6C,
STRC, GJC2, ASCL5, FCER1A, DNAH1, MMRN1, PASD1, GALP, LAMB4, LY6G6D, FXYD3, ALOX5AP, TMEM156, OPTC, RP1, MNX1, ALLC, TEX35, TGM4, PADI6, NLRP14, PADI1, RASA4B, PCDHA5, EYA4,
SLC37A2, HOOK1, ARB2A, TNK2, DGKI, USB1, RAD1, CNP, WDR44, KMT2B, DNAH5, ATN1, TVP23B, TOR1AIP2, ZSWIM4, CHD6, PRR12, ARTN, LMO4, NOTCH1, MAP3K9, PHF24, CPEB3, ALDH1L1, PRRC2B,
MAPK8IP2, TRIM37, GPX2, SEC23A, CTR9, MYO1B, AKT3, PYGB, APPBP2, ERO1A, F11, LOX, ENKUR, P2RX3, RPF2, SOAT1, SH2D5, TBC1D22B, TMEM31, INHBA, ATRNL1, ARL6IP1, ST13, C1orf226, INO80C,
FBLN1, CATSPERE, SLC22A2, DDIT3, RNF115, COL6A1, SACK1F, VANGL1, DCP2, NECAP1, BCS1L, CNPPD1, COA7, PDS5A, RBIS, PIKFYVE, GALNT3, ZNF407

Decreased expression (104):
- NKD2 (NKD inhibitor of Wnt signaling pathway 2)
- TLR3 (toll like receptor 3)
- OIT3 (oncoprotein induced transcript 3)
- ZC3H11A (zinc finger CCCH-type containing 11A)
- RNASEL (ribonuclease L)
- ANGPT4 (angiopoietin 4)
- OPRK1 (opioid receptor kappa 1)
- GPR37L1 (G protein-coupled receptor 37 like 1)
- LOC122526780 (uncharacterized LOC122526780)
- ZSCAN31 (zinc finger and SCAN domain containing 31)
- C4orf50 (chromosome 4 open reading frame 50)
- PPP2R5B (protein phosphatase 2 regulatory subunit B'beta)
- RHAG (Rh associated glycoprotein)
- NCCRP1 (NCCRP1, F-box associated domain containing)
- CALCA (calcitonin related polypeptide alpha)
- VWC2L (von Willebrand factor C domain containing 2 like)
- DKK2 (dickkopf Wnt signaling pathway inhibitor 2)
- GRM6 (glutamate metabotropic receptor 6)
- ANKRD65 (ankyrin repeat domain 65)
- ZNF629 (zinc finger protein 629)
- ADRA2A (adrenoceptor alpha 2A)
- TMPRSS4 (transmembrane serine protease 4)
- PDE6A (phosphodiesterase 6A)
- UBXN10 (UBX domain protein 10)
- ARG1 (arginase 1)
- CLDN18 (claudin 18)
- ERICH4 (glutamate rich 4)
- PSKH2 (protein serine kinase H2)
- PCDHB9 (protocadherin beta 9)
- SRL (sarcalumenin)
- CALHM3 (calcium homeostasis modulator 3)
- HRH1 (histamine receptor H1)
- WEE2 (WEE2 oocyte meiosis inhibiting kinase)
- GRK7 (G protein-coupled receptor kinase 7)
- CHAC2 (ChaC glutathione specific gamma-glutamylcyclotransferase 2)
- PJVK (pejvakin)
- BTN3A3 (butyrophilin subfamily 3 member A3)
- NANS (N-acetylneuraminate synthase)
- TGFBI (transforming growth factor beta induced)
- PALM3 (paralemmin 3)
- MYLK3 (myosin light chain kinase 3)
- ANKS1B (ankyrin repeat and sterile alpha motif domain containing 1B)
- CLOCK (clock circadian regulator)
- RAB28 (RAB28, member RAS oncogene family)
- SPG7 (SPG7 matrix AAA peptidase subunit, paraplegin)
- SPAG4 (sperm associated antigen 4)
- LHPP (phospholysine phosphohistidine inorganic pyrophosphate phosphatase)
- APOC1 (apolipoprotein C1)
- RHOV (ras homolog family member V)
- ATG10 (autophagy related 10)
- ZC3HAV1L (ZC3HAV1 like)
- ATG4C (autophagy related 4C cysteine peptidase)
- SENP6 (SUMO specific peptidase 6)
- MAST4 (microtubule associated serine/threonine kinase family member 4)
- CA12 (carbonic anhydrase 12)
- KLK13 (kallikrein related peptidase 13)
- TSSC4 (tumor suppressing subtransferable candidate 4)
- ZNG1A (Zn regulated GTPase metalloprotein activator 1A)
- BTNL9 (butyrophilin like 9)
- LDHD (lactate dehydrogenase D)
- CYP2R1 (cytochrome P450 family 2 subfamily R member 1)
- CLMB (calcimembrin)
- UBA2 (ubiquitin like modifier activating enzyme 2)
- MTCL3 (MTCL family member 3)
- MUTYH (mutY DNA glycosylase)
- POMZP3 (POM121 and ZP3 fusion)
- EDEM2 (ER degradation enhancing alpha-mannosidase like protein 2)
- ATAD3C (ATPase family AAA domain containing 3C)
- PKD1L2 (polycystin 1 like 2 (gene/pseudogene))
- GPM6A (glycoprotein M6A)
- LAMTOR2 (late endosomal/lysosomal adaptor, MAPK and MTOR activator 2)
- KCTD11 (potassium channel tetramerization domain containing 11)
- CYP2A13 (cytochrome P450 family 2 subfamily A member 13)
- RDH11 (retinol dehydrogenase 11)
- KLK5 (kallikrein related peptidase 5)
- ABT1 (activator of basal transcription 1)
- TSGA10IP (testis specific 10 interacting protein)
- HYOU1 (hypoxia up-regulated 1)
- TSPAN31 (tetraspanin 31)
- TIMM17A (translocase of inner mitochondrial membrane 17A)
- CHST2 (carbohydrate sulfotransferase 2)
- GRB14 (growth factor receptor bound protein 14)
- SHOC2 (SHOC2 leucine rich repeat scaffold protein)
- ARK2N (arkadia (RNF111) N-terminal like PKA signaling regulator 2N)
- NBR1 (NBR1 autophagy cargo receptor)
- HSBP1L1 (heat shock factor binding protein 1 like 1)
- H4C11 (H4 clustered histone 11)
- SYT14 (synaptotagmin 14)
- EPM2AIP1 (EPM2A interacting protein 1)
- SMYD4 (SET and MYND domain containing 4)
- ZBTB21 (zinc finger and BTB domain containing 21)
- NFE2L3 (NFE2 like bZIP transcription factor 3)
- SLC35E2B (solute carrier family 35 member E2B)
- GMPS (guanosine monophosphate synthase)
- CYP2U1 (cytochrome P450 family 2 subfamily U member 1)
- VWCE (von Willebrand factor C and EGF domains)
- RGS3 (regulator of G protein signaling 3)
- KLHL7 (kelch like family member 7)
- SNAP29 (synaptosome associated protein 29)
- PARD3B (par-3 family cell polarity regulator beta)
- C1orf116 (chromosome 1 open reading frame 116)
- RFXANK (regulatory factor X associated ankyrin containing protein)
- TRIM3 (tripartite motif containing 3)
- PSENEN (presenilin enhancer, gamma-secretase subunit)

Gene set: TLX3
T-cell leukemia homeobox 3. RNX (HOX11L2, TLX3) belongs to a family of orphan homeobox genes that encode DNA-binding nuclear transcription factors. Members of the HOX11 gene family are characterized by a threonine-47 replacing cytosine in the highly conserved homeodomain (Dear et al., 1993 [PubMed 8099440]).[supplied by OMIM, Mar 2008] (NCBI Entrez Gene Database, 30012)
